# CPC013 A375 6H-BRD-K80786583-10.0

Organism: Homo sapiens
Source: Enrichr library LINCS L1000 Chem Pert
Set type: genes differentially expressed after treatment with a drug or compound
Resource: https://clue.io/

Up-regulated or higher (126):
DTNA CYP51A1 KCNK5 ATXN10 COIL DUSP5 NABP1 TRIM13 PNP ZNF148 ATP2B3 AASS GPR22 CDC14B CCDC59 GRIK1 PATJ HUS1 ADAM11 PRKAG2 CPD APPBP2 RGS10 AMDHD2 ARHGAP35
PPP3CC CARMIL1 HEMK1 KIF5C FOXC2 FBXL12 CMAS ITGB1 REEP5 EPHA3 CCL25 RTN3 NCR3 ZNHIT2 ATP5F1D MAP2K2 BCLAF1 EPOR ATP11A TCP10L3 ARL6IP1 ATP2C1 GOLGA2 HSD17B11 ASRGL1
ITM2B HAVCR1 TAX1BP1 UTP14A ENPP1 IL17RC BAIAP2 CCR9 AP2S1 FZD3 LAP3 ZNHIT3 DHRS7 GABRB3 ATP2B1 EN1 INTS9 RNGTT CACNG5 CACNG4 DCAF11 NR3C1 ADCY2 AK2 CCND2
MNAT1 GRM4 ZNHIT6 HNRNPAB CDH3 CD6 JPT2 APOE WASHC3 ADCYAP1 FAIM PGR C1orf54 NPAS2 HINT1 UBE2C GPR107 ARSD C1QA HLA-DRA C1QB ZNF79 APMAP ALDH3A1 NOS3
LRFN4 AKR1B1 MYOZ2 IMPDH1 ZNF783 TAF1A ADAMTS7 ATP1A1 PPCDC ITGA4 HNF4G ARHGAP33 ZSCAN12 NPTN PAGR1 MARS1 SUB1 NBR1 REG1CP C5 MTMR7 ZNF787 GTF2H2B AGO2 CFH
LSM14A

Down-regulated or lower (46):
- ABCA2 (ATP binding cassette subfamily A member 2)
- ACOT7 (acyl-CoA thioesterase 7)
- ADGRB3 (adhesion G protein-coupled receptor B3)
- ADI1 (acireductone dioxygenase 1)
- AOAH (acyloxyacyl hydrolase)
- APOC4 (apolipoprotein C4)
- ASGR2 (asialoglycoprotein receptor 2)
- ASS1 (argininosuccinate synthase 1)
- ATF7IP (activating transcription factor 7 interacting protein)
- ATRAID (all-trans retinoic acid induced differentiation factor)
- BABAM2 (BRISC and BRCA1 A complex member 2)
- BRCA2 (BRCA2 DNA repair associated)
- CASP2 (caspase 2)
- CD1B (CD1b molecule)
- CD209 (CD209 molecule)
- CEACAM5 (CEA cell adhesion molecule 5)
- CHL1 (cell adhesion molecule L1 like)
- CSTF1 (cleavage stimulation factor subunit 1)
- CTNNA1 (catenin alpha 1)
- DHRS2 (dehydrogenase/reductase 2)
- DNPH1 (2'-deoxynucleoside 5'-phosphate N-hydrolase 1)
- DPY19L2P2 (DPY19L2 pseudogene 2)
- DYNC2LI1 (dynein cytoplasmic 2 light intermediate chain 1)
- EFNA4 (ephrin A4)
- ETHE1 (ETHE1 persulfide dioxygenase)
- HCN2 (hyperpolarization activated cyclic nucleotide gated potassium and sodium channel 2)
- INO80B (INO80 complex subunit B)
- KAZN (kazrin, periplakin interacting protein)
- KDSR (3-ketodihydrosphingosine reductase)
- KNOP1 (lysine rich nucleolar protein 1)
- KPNA6 (karyopherin subunit alpha 6)
- KYAT3 (kynurenine aminotransferase 3)
- NTRK2 (neurotrophic receptor tyrosine kinase 2)
- OXCT1 (3-oxoacid CoA-transferase 1)
- PLEKHH3 (pleckstrin homology, MyTH4 and FERM domain containing H3)
- POP4 (POP4 ribonuclease P/MRP subunit)
- PPIG (peptidylprolyl isomerase G)
- PRDX6 (peroxiredoxin 6)
- RAB21 (RAB21, member RAS oncogene family)
- RAB27A (RAB27A, member RAS oncogene family)
- RADX (RPA1 related single stranded DNA binding protein, X-linked)
- RMC1 (regulator of MON1-CCZ1)
- STAT5B (signal transducer and activator of transcription 5B)
- ZNF821 (zinc finger protein 821)
- ZNF83 (zinc finger protein 83)
- ZNF862 (zinc finger protein 862)
